Organism: Homo sapiens
Source: BioGRID ORCS
Library: Brunello (human) (CRISPRn, knockout, Cas9)
Format: Pool, positive selection
Genes scored: 19115
Analysis: MaGeCK
Hit criterion: Score.1 (FDR) < 0.25
Study: Grodzki M (2022), PMID 35086559

Hits (43):
- VMP1 (vacuole membrane protein 1): FDR 0.000248
- MDH1 (malate dehydrogenase 1): FDR 0.000248
- CCZ1B (CCZ1B vacuolar protein trafficking and biogenesis associated): FDR 0.000248
- SMARCB1 (SWI/SNF related BAF chromatin remodeling complex subunit B1): FDR 0.000248
- ADNP (activity dependent neuroprotector homeobox): FDR 0.000248
- TMEM41B (transmembrane protein 41B): FDR 0.000248
- SMARCA4 (SWI/SNF related BAF chromatin remodeling complex subunit ATPase 4): FDR 0.000248
- TAPT1 (transmembrane anterior posterior transformation 1): FDR 0.000248
- SLC35B2 (solute carrier family 35 member B2): FDR 0.000248
- WDR81 (WD repeat domain 81): FDR 0.000248
- SLC35D1 (solute carrier family 35 member D1): FDR 0.000248
- TMED10 (transmembrane p24 trafficking protein 10): FDR 0.000248
- CCZ1 (CCZ1 vacuolar protein trafficking and biogenesis associated): FDR 0.000248
- NXPE3 (neurexophilin and PC-esterase domain family member 3): FDR 0.000248
- GET1 (guided entry of tail-anchored proteins factor 1): FDR 0.000248
- CASD1 (CAS1 domain sialic acid O acetyltransferase 1): FDR 0.000248
- PTAR1 (protein prenyltransferase alpha subunit repeat containing 1): FDR 0.000248
- SUCO (SUN domain containing ossification factor): FDR 0.000248
- C1GALT1 (core 1 synthase, glycoprotein-N-acetylgalactosamine 3-beta-galactosyltransferase 1): FDR 0.000248
- TXN (thioredoxin): FDR 0.000248
- SLC35A1 (solute carrier family 35 member A1): FDR 0.000675
- TMED2 (transmembrane p24 trafficking protein 2): FDR 0.000675
- GET4 (guided entry of tail-anchored proteins factor 4): FDR 0.00108
- IFITM2 (interferon induced transmembrane protein 2): FDR 0.00144
- GABPB1 (GA binding protein transcription factor subunit beta 1): FDR 0.00178
- SLC39A9 (solute carrier family 39 member 9): FDR 0.00286
- ANO9 (anoctamin 9): FDR 0.00371
- WDR91 (WD repeat domain 91): FDR 0.00371
- GET3 (guided entry of tail-anchored proteins factor 3, ATPase): FDR 0.007
- OR10J3 (olfactory receptor family 10 subfamily J member 3 (gene/pseudogene)): FDR 0.0216
- SCARA5 (scavenger receptor class A member 5): FDR 0.043
- RMC1 (regulator of MON1-CCZ1): FDR 0.0549
- IFITM1 (interferon induced transmembrane protein 1): FDR 0.0731
- C5AR2 (complement C5a receptor 2): FDR 0.124
- OR2F2 (olfactory receptor family 2 subfamily F member 2): FDR 0.154
- CAMLG (calcium modulating ligand): FDR 0.159
- BTNL9 (butyrophilin like 9): FDR 0.166
- PERM1 (PPARGC1 and ESRR induced regulator, muscle 1): FDR 0.18
- SMARCC1 (SWI/SNF related BAF chromatin remodeling complex subunit C1): FDR 0.209
- RNASE7 (ribonuclease A family member 7): FDR 0.227
- ABCB6 (ATP binding cassette subfamily B member 6 (LAN blood group)): FDR 0.227
- RAB7A (RAB7A, member RAS oncogene family): FDR 0.243
- VPS29 (VPS29 retromer complex component): FDR 0.243

Screen: Increased resistance to virus in HEK293T/ACE2, Virus: HCoV-OC43 (Human coronavirus OC43) 0.01 MOI
A genome-wide CRISPR screen was carried out in HEK293T-hACE2 cells to identify host factors required for HCoV-OC43 infection.|(File 8 HEK-OC43_Initial-MOI-0.01-23d: MAGeCK HEK293T-Ace2 results for initial HCoV-OC43 infection at MOI 0.01 for 23 days)
Cells: HEK293T/ACE2 (Embryonic Kidney Cell Line)
Setup: Virus Exposure, 23 Days, Virus: HCoV-OC43 (Human coronavirus OC43) 0.01 MOI
Phenotype: response to virus
